# Moxonidine

Organism: Homo sapiens
Source: Enrichr library LINCS L1000 Chem Pert Consensus Sigs
Set type: genes differentially expressed after treatment with a drug or compound
Resource: https://maayanlab.cloud/sigcom-lincs/#/Download

Up-regulated or higher (247):
ABCG2 ABLIM1 ACD ADA2 AEBP1 AHCY AHCYL2 AKR7A2 ALDH1A2 ALDH1A3 ALDH6A1 ANKRD10 ANP32B AOC1 ARHGEF40 ASRGL1 BAMBI BPIFA1 BST2 C1S CAPRIN1 CARMIL1 CASP2 CAST CCDC47
CCND2 CCNE2 CD34 CD93 CDC14B CDC25A CDC45 CDT1 CEACAM5 CENPU CFB CFI CHODL CHP1 CKB CLCA1 CLDN10 CLNS1A CNN3 CNOT4 CNR1 COL15A1 COL5A2 CREB3L1 CSRP2
CYC1 DCK DDB2 DDT DEFB1 DEPP1 DHFR DHRS11 DLST DMD DNAJC7 DPH2 DTL EDNRA EFNA1 EIF2S3 EIF5A ELF3 EYA2 FAM171A1 FBLN5 FEN1 FGFR3 FGFR4 FN3KRP
FOXO1 FXYD3 FXYD6 GALNT12 GANAB GFOD1 GINS2 GMNN GNAI1 GOLIM4 GOLM1 GPA33 GPER1 GPI GSTT1 HIRA HLA-DRB1 HMOX1 HSD11B2 IARS2 IFITM1 IFITM2 IFITM3 IGFBP2 IL6R
IMPA2 IMPDH2 INAVA INTS3 ISYNA1 ITM2A LDLRAD4 LIG1 LIMS1 LMO4 LPAR6 LRIG1 LRRC15 LYRM4 MAPK13 MCAM MCM10 MCM2 MCM4 MCM5 MCM6 MECOM MELK MICAL2 MLF1
MMP1 MMP10 MRPS16 MSH2 MSLN MSMB MT2A MTUS1 MUC4 MUC5B NAB1 NAT1 NCAM1 NCAPG2 NCOA4 NDRG2 NEK4 NID1 NKX3-1 NR3C2 NUDT9 NYNRIN OAT OLFML2A ORC1
OXA1L PABPC4 PAEP PAK1 PALLD PARM1 PAXIP1 PCTP PDGFA PDIA3 PDZD2 PDZK1IP1 PELI2 PER2 PI3 PIGR PLAT PNMA1 PNMA8A PODXL POLA2 POLE2 POLE3 PPIF PPP2R1B
PRDX2 PRKAR2B PRKCH PRMT1 PROM1 PRPF19 PRPF4 PRPS2 PRR5 PRRG4 PTP4A1 PUDP RAD23B RAD51 RARRES1 RBM3 REG1A REG3A REPIN1 RFC3 RFC4 RFC5 RFK RGS5 RMI1
RNF138 RNF144A RPP40 RRM1 RRM2 SCN3A SERPINB9 SLBP SLC22A4 SLC25A13 SLC26A2 SLC26A3 SLC3A1 SLC44A4 SLC4A1 SLC4A4 SMAD1 SMC1A SMC2 SPON1 SSBP1 SYNE2 TACC1 TDP2 TGFB1I1
TKTL1 TMEM100 TMEM255A TMOD1 TNFAIP3 TNFSF10 TOX TPD52 TRIM24 TSPAN12 TSPAN7 TUBB2A TYMS UBAC1 UBR7 UNG USP1 VCAN VDR ZBTB18 ZG16 ZNF468

Down-regulated or lower (246):
ACSL1, TPSB2, CCNL1, CD72, TLN1, CCL19, PILRB, SLAMF7, SLC2A6, NECTIN3, CD36, CST7, KIF20A, WASF1, HSD17B2, APOD, LYZ, AMIGO2, ANXA3, ANOS1, ACAT2, RHBDF2, NAV2, BDNF, TRIB3,
PLCB1, PBX3, NOTCH2NLA, FASN, GOLGA8H, CYP27B1, CD44, USP7, COL4A5, ARID1A, TWIST1, SERPINA1, KPNA2, SFTPA2, LMO3, NTS, KIF14, DCSTAMP, S100A8, HOPX, TACSTD2, FGR, UBE2S, CD40, BEX1,
CORO1A, TFPI2, OXTR, PAX5, P2RX5, PCP4, PPL, PIM1, TBC1D9, CAV1, DUSP4, FAP, NCF4, G6PD, CMTM6, CHI3L1, CCK, CRABP2, SCGB1D2, CHIC2, CXCL8, FAM50A, NNMT, S100A12, PPARG,
C1QB, SLC38A1, CALB1, CENPF, HLA-DMB, SLCO4A1, C1QA, SPP1, PLEK, AZU1, CD79A, IRS1, DKK2, ATN1, PRG2, SCGB2A2, ITGB2, ATP10D, TGFBR2, SLC35E2B, PAN2, CST1, KRT7, OGT, ENPP1,
ASPH, STC2, RPS27L, STXBP2, KDM5D, FABP4, EVI2A, APOE, CENPE, CHAC1, ASPM, IGFBP4, SYT1, SRGN, PARP8, ALCAM, CUX2, PLK1, MEF2C, LTBP1, GRN, IKZF1, CALR, PHLDA1, KCNJ15,
TAX1BP1, CBS, CHIT1, CD55, CNPY3, PBX1, FST, CD22, FBP1, BASP1, SFTPB, TFF1, NFATC3, TMSB15A, SNAP25, ACADVL, GTSE1, CHRDL1, GLRX, CD63, KRT23, CCNL2, TNC, SLC22A1, ITGAE,
VAT1, CXCL14, CAPG, DKK1, GREB1, TOP2A, HLA-C, HSD17B6, RHOF, APMAP, MMP9, WSB1, DCLK1, KRT15, ACOT9, HMGCS1, FBN2, CAMK2N1, HOMER1, LRP8, ACTG2, PLA2G7, MACF1, OPHN1, ALOX15B,
LPCAT1, PON3, APOC1, ADGRG2, TPBG, MNDA, GPNMB, CXCL9, ECH1, ASCL1, ETNPPL, FHL1, ALB, ARHGEF1, LY96, VNN1, RPL10, ANXA10, PIP, MS4A1, TGFBR3, MVP, FCGRT, PLIN2, NIT1,
ADRB2, KMO, AZGP1, MYOF, PSRC1, NTRK2, GZMK, KIF23, TYROBP, DENND2D, DHRS2, MAP7, CFD, TGFB1, DHCR24, CDC25B, HSD11B1, JMJD6, HMG20B, LIPG, ZFC3H1, PAFAH1B1, TCL1A, C9, ANGPTL4,
TDO2, INHBB, SCD, OFD1, NCF2, HK2, CRP, CAMP, WIF1, STAT6, EGR2, CD52, ECT2, AIM2, GAL, CLEC2B, BCL2A1, TPSAB1, CTSG, UBR4, CTSC
